Gene set: LJP006 HA1E 24H-dasatinib-1.11
Species: Homo sapiens
Database: Enrichr library LINCS L1000 Chem Pert
Set type: genes differentially expressed after treatment with a drug or compound
Resource: https://clue.io/

Up-regulated or higher (84):
- AGR2 (anterior gradient 2, protein disulphide isomerase family member)
- AHR (aryl hydrocarbon receptor)
- BCL6 (BCL6 transcription repressor)
- BDH2 (3-hydroxybutyrate dehydrogenase 2)
- BEX3 (brain expressed X-linked 3)
- C1RL (complement C1r subcomponent like)
- CAMK2N1 (calcium/calmodulin dependent protein kinase II inhibitor 1)
- CAST (calpastatin)
- CBX7 (chromobox 7)
- CCR2 (C-C motif chemokine receptor 2)
- CD302 (CD302 molecule)
- CDK5RAP3 (CDK5 regulatory subunit associated protein 3)
- CDKN1A (cyclin dependent kinase inhibitor 1A)
- CEBPD (CCAAT enhancer binding protein delta)
- CHEK2 (checkpoint kinase 2)
- COL3A1 (collagen type III alpha 1 chain)
- CPS1 (carbamoyl-phosphate synthase 1)
- CTSK (cathepsin K)
- CXADR (CXADR cell adhesion molecule)
- CXCL6 (C-X-C motif chemokine ligand 6)
- DDIT4 (DNA damage inducible transcript 4)
- DDX60 (DExD/H-box helicase 60)
- DNAJC12 (DnaJ heat shock protein family (Hsp40) member C12)
- DUOX2 (dual oxidase 2)
- DUSP6 (dual specificity phosphatase 6)
- ECH1 (enoyl-CoA hydratase 1)
- ETFB (electron transfer flavoprotein subunit beta)
- ETV1 (ETS variant transcription factor 1)
- ETV5 (ETS variant transcription factor 5)
- FBLN1 (fibulin 1)
- FCGBP (Fc gamma binding protein)
- FCGRT (Fc gamma receptor and transporter)
- GNB5 (G protein subunit beta 5)
- GPX2 (glutathione peroxidase 2)
- GSAP (gamma-secretase activating protein)
- HERC6 (HECT and RLD domain containing E3 ubiquitin protein ligase family member 6)
- HOXA5 (homeobox A5)
- HOXB2 (homeobox B2)
- ID1 (inhibitor of DNA binding 1)
- ID2 (inhibitor of DNA binding 2)
- IFI44 (interferon induced protein 44)
- IFI44L (interferon induced protein 44 like)
- IFI6 (interferon alpha inducible protein 6)
- IFIT1 (interferon induced protein with tetratricopeptide repeats 1)
- LAPTM4B (lysosomal protein transmembrane 4 beta)
- LY6E (lymphocyte antigen 6 family member E)
- MAFB (MAF bZIP transcription factor B)
- MAN1C1 (mannosidase alpha class 1C member 1)
- MAOA (monoamine oxidase A)
- MAP3K5 (mitogen-activated protein kinase kinase kinase 5)
- MAP7 (microtubule associated protein 7)
- MTSS1 (MTSS I-BAR domain containing 1)
- MX1 (MX dynamin like GTPase 1)
- N4BP2L1 (NEDD4 binding protein 2 like 1)
- NBEA (neurobeachin)
- NELL2 (neural EGFL like 2)
- NID2 (nidogen 2)
- NR4A2 (nuclear receptor subfamily 4 group A member 2)
- OLFM1 (olfactomedin 1)
- P4HTM (prolyl 4-hydroxylase, transmembrane)
- PBX1 (PBX homeobox 1)
- PCLO (piccolo presynaptic cytomatrix protein)
- PFKM (phosphofructokinase, muscle)
- PRKAR2B (protein kinase cAMP-dependent type II regulatory subunit beta)
- PSMB8 (proteasome 20S subunit beta 8)
- PTP4A1 (protein tyrosine phosphatase 4A1)
- RGS2 (regulator of G protein signaling 2)
- RNF128 (ring finger protein 128)
- RPS6KA5 (ribosomal protein S6 kinase A5)
- RTN1 (reticulon 1)
- SEL1L3 (SEL1L family member 3)
- SNAP25 (synaptosome associated protein 25)
- SNX1 (sorting nexin 1)
- SORBS2 (sorbin and SH3 domain containing 2)
- SPTSSA (serine palmitoyltransferase small subunit A)
- SYNE2 (spectrin repeat containing nuclear envelope protein 2)
- TFPI2 (tissue factor pathway inhibitor 2)
- THEMIS2 (thymocyte selection associated family member 2)
- TMT1A (thiol methyltransferase 1A)
- TNFSF10 (TNF superfamily member 10)
- TRIM2 (tripartite motif containing 2)
- UBE2I (ubiquitin conjugating enzyme E2 I)
- USP18 (ubiquitin specific peptidase 18)
- VAMP1 (vesicle associated membrane protein 1)

Down-regulated or lower (133):
ADM ADRB2 AK4 AKAP12 ALDH1A3 AMIGO2 ANPEP ARID5B ARL4A ASNS AZGP1 BNIP3 BOP1 BPGM CAV1 CCL2 CD59 CDA CDK6 CFLAR CHRDL1 CLDN8 COL1A1 COL9A3 CRYAB
CSRP2 CXCL12 CYP51A1 DACT1 DARS1 DDX21 DEFB1 DHCR7 DKK1 DLX2 EDN1 EFEMP1 EGF EIF5 ELOVL1 ETS1 FABP7 FASN FDFT1 FERMT2 FILIP1L GADD45A GADD45B GATA6 GRB10
GSPT1 HAPLN1 HERPUD1 HMGCR HMGCS1 HOMER2 HSD11B2 ICAM1 IDI1 IER3 IGFBP3 IL32 INHBA INPP4B INSIG1 ITGAV ITM2A KLF7 KRT14 KRT19 LDLR LOX LSS LTF MAGEA3
MAGEA6 MFAP5 MGLL MOK MSMO1 MT1E MT1G MT1H MT1HL1 MT1X NAV3 NRG1 ODC1 ORM1 OXTR PCOLCE2 PDGFA PDGFC PDZK1IP1 PEA15 PGK1 PHLDA2 PLAGL1 PLOD2 PMEPA1
PRSS23 PTGER3 PYCR1 RCAN1 RGS13 RGS4 RIOK3 RIOX2 RRAS2 SC5D SCD SEMA3C SERPINE1 SINHCAF SLC35F2 SLC4A1 SLC7A5 SMURF2 SQLE STK17A TFRC TGFB2 TPM1 TPM4 TSPAN5
TUBB2A TUBB3 TUBB4B TUFT1 UAP1 UGDH WDR1 ZNF185
